Organism: Homo sapiens
Source: Harmonizome dataset NIBR DRUG-seq U2OS MoA Box Gene Expression Profiles
Set type: drug perturbation
Association: gene-drug perturbation associations by differential expression of gene following drug perturbation
Measurement: gene expression by RNA-seq

Increased expression (3):
ALPK3, COX7C, SCN4A

Decreased expression (3):
TAPBP MTMR14 ATP6V0C

Gene list: AF-87-II41_10uM
Dose=10uM, N-(p-Amylcinnamoyl)anthranilic acid, Phospholipase A2 (PLA2) Inhibitors;TRPC6 Inhibitors;TRPM8 (TRP-p8.  CMR1) Antagonists;TRPM2 Antagonists targeting TRPC6, TRPM2, TRPM8, PLA2G10 (Novartis, 5353376)
Link: https://pubchem.ncbi.nlm.nih.gov/compound/5353376
